# Irs1 KO mouse GSE2556 sample 2537

Organism: Mus musculus
Source: Enrichr library Gene Perturbations from GEO
Set type: genes differentially expressed after knockdown, knockout, mutation or overexpression of the named gene
Resource: http://www.ncbi.nlm.nih.gov/geo/

Up-regulated or higher (280):
Aars1, Acly, Aco2, Acta2, Actr3, Adprh, Ahcy, Aimp2, Aldoa, Anapc11, Anp32b, Anxa1, Anxa2, Anxa5, Anxa6, Ap2m1, Arf1, Arhgdia, Arl6ip1, Arpc2, Asah1, Asns, Atf4, Atf5, Atp5f1c,
Atp5mk, Atp5po, Atp6v0c, Atp6v1g1, Basp1, Bcat1, Calm1, Calm3, Capns1, Cars1, Cbfb, Ccn4, Ccnb2, Cd24a, Cdc37, Cdk2ap1, Cdkn1c, Cfap68, Cfl1, Chd4, Col1a1, Col5a2, Col8a1, Copa, Cops6,
Coro1c, Cox5b, Cox6a1, Crabp1, Crabp2, Creb3l1, Crip1, Csrp2, Ctsd, Ctsl, Cyba, Cyc1, Dbi, Dbnl, Dctn5, Dlk1, Dscaml1, Dynll1, Dynlt1a, Eef1d, Efnb2, Eif1, Eif3c, Eif3d, Eif3g,
Eif3k, Eif4a3, Emp1, Emp3, En1, Eno1b, Erdr1x, Erh, F2r, Fads1, Fasn, Fdft1, Fdps, Fkbp1a, Gapdh, Gars1, Gas5, Glrx3, Gm10845, Gm11353, Gm15772, Gm6570, Gnai2, Gnas, Gng5,
Gorasp2, Grb2, Grina, Gsn, Gsto1, Gstp1, H19, H1f10, H2az1, Hdgf, Hdlbp, Hint1, Hmgcs1, Hmgn1, Hsp90aa1, Hspa8, Hspa9, Hspe1, Htra1, Dap, Iars1, Idi1, Igf2, Igfbp2, Igfbp6,
Igsf10, Jpt1, Jund, Kctd10, Kmt5a, Krtcap2, Ldha, Ldlr, Lrrc59, Lxn, Mcrip1, Mdh2, Med27, Meg3, Mfap2, Mgp, Morf4l1, Msmo1, Mt2, Mthfd2, Mvk, Myh9, Ndn, Ndufv1, Nherf1,
Nhp2, Nomo1, Npdc1, Npm1, Nr2f1, Nucleolin, Nupr1, Ociad1, Pabpc1, Pcbp2, Pcyt2, Pgam1, Pgk1, Pgls, Pigs, Pkm, Plac8, Plk2, Ccn3, Polr2a, Polr2f, Polr2g, Postn, Ppia, Ppib,
Ppp4c, Prdx1, Prr13, Psat1, Psma2, Psma3, Psmb3, Psmb7, Psmc6, Psmd1, Psph, Ptgis, Ptms, Rac1, Rack1, Ran, Ranbp1, Rars1, Rbm17, Rbp1, Reep5, Retreg1, Rnf10, Rpl13a, Rpl18,
Rpl19, Rpl23a, Rpl8, Rps10, Rps19, Rps24, Rpsa-ps10, S100a6, Scd2, Scpep1, Scx, Sdc2, Sdhc, Sec13, Selenof, Selenoh, Septin7, Septin9, Serpinf1, Serping1, Serpinh1, Sgk1, Spp1, Sgpp1, Slc1a4, Slc3a2,
Slc61a1, Slc6a9, Slc7a5, Smdt1, Snrpd2, Snu13, Snx3, Spats2, Spg21, Sqle, Srebf1, Srsf2, Srst, Ssrp1, Stxbp1, Taf10, Taf9-ps, Tagln, Tagln2, Thy1, Timp1, Tmem14c, Tmem165, Tmem176b, Tmem223,
Tmem97, Tmsb10, Tpi1, Tpt1, Trib3, Trim28, Tuba1a, Tuba1b, Tuba1c, Tubb2a, Tubb6, Twist1, Txn1, Txndc5, U2af2, Ubb, Ube2s, Uchl1, Uck2, Uqcrb, Uqcrc1, Uqcrc2, Uqcrq, Vps29, Wdr6,
Wls, Ybx1, Yipf4, Ywhaz

Down-regulated or lower (320):
Gas1 Rnaset2a Usp18 Plpp3 Rpl37a Eif4a2 Lgals3 Eef2 Cpe Lrp1 Gm10221 Igf2bp2 Fstl1 Rab9 Rspo2 Kdelr1 Psmb10 Csf1 Ctsz Ebf1 Acadm Pltp Prkar1a Ctdsp2 Lpl
Rpl41 Rbpms Sat1 Stat1 H2-Q2 Tnnc1 S100a11 Actg1 Saa3 Sar1a Irgm2 A4galt Snai2 Npc2 Col6a2 Rere Itm2b Kng1 Fah Col6a3 Adam23 Psap Rpl27a-ps4 Ap1s1 Ifi35
Arhgef25 Rpl6 Mrfap1 Col4a2 Mmp14 Sun2 C4a Rps2 Ubc Gstm1 Zwint Ube2v1 Ahnak Gm9292 Dkk3 H2-T13 Btg1 Rasa4 Oaz1-ps Fbln1 Pkd2 Irf9 H2-D1 Irf7 Ptpn1
Isg15 Rgs3 Phka2 Col3a1 S100a13 Tmed2 Cxcl5 Rps27a H2-K1 Gja1 Rps28 Emd Fkbp9 Rps26 Cavin1 Abcd3 Hsd17b11 Lox Nisch Adh1 Tspo Tle5 Ifi27l2a Rplp1 Slc38a4
Maged2 Cnpy2 Rpl37 Ifit1 Ergic3 Sptbn1 Cd63 H2-T22 Capn6 Tspan6 Ctsa Uqcr11 Tap1 Ddx17 Glg1 Gaa Rps7 Atox1 Rnf167 Prdx5 Mgst3 Gas2 Rps27rt Cxcl12 Mxd4
Thbs1 Nucb1 Cdkn2c Sesn1 Cdc16 Midn Il1rn Rpl10 Sgce Aoc3 Csad Nono 2210419D22Rik B2m Rpl34 Vsnl1 Ogn Rasa3 Maged1 Selenbp2 Uba7 Nt5dc2 Rabac1 Bgn Mt1
Thbs2 Rps16-ps2 Cavin3 Sparc Uqcrh Cox7a2l Grn Atp5mj Lima1 Ly6c1 Gstt1 Ephx1 Ifi202b Mir686 Pcolce Gbp3 Mprip Gstm2 Rpl5 Sfrp2 Apod Sparcl1 Myl12a Ccn5 Macf1
Tpp1 Cyb5a C1ra Marcks Grcc10 H2-Q7 Glrx Errfi1 Ebf3 Man2a1 Ly6a Lmna Fth1 Hsp90b1 Islr Ahcyl1 Ifit3 Il6st Rps4x Tgtp1 Shisa5 Itgb1 Rpl7 Ramp2 S100a10
Hmox1 Agt Plin4 Ypel3 Laptm4a Rpl27a Ifitm3 BC023829 Rps18-ps6 Lamp1 Rin2 Tapbp Tubb5 Slc29a1 Rps15a Plp2 Pcyox1 Pdha1 Ogfr Serpina3g B4galt1 Thra Cd99 Atp5f1e Il11ra3
Sod1 Armcx2 S100a4 Snrpg Ptma Sox4 Ppl Rpl36 Llgl1 Rpl3 Col6a1 Ptn Rbbp7 Rpl28 Rpl13 Acaa2 Rpl21 Fbln2 Vcam1 Prpf6 Trim25 Rplp0 Cdkn2a Tsc22d1 Glmp
Ftl1-ps2 Dstn Calml4 Tpst1 Rps23 Mcm4 Iigp1 Nab2 Srsf5 Rps3 Sh3bgrl Sec16a Prdx4 Adm Il1r1 Lgals3bp Nedd4 Rps3a1 Tmpo Acta1 Rpl10a Itm2c Tnni1 H6pd Fzd2
Tmed3 Serpina3n Ptx3 Idh2 Gbp7 Myl1 Lgals9 Raly Psmb8 Lpp LOC100504882 Gatd3a Timeless Cst3 H2-K2 Polr2m Cebpa Eef1a1 Art3 Nrep Rsrp1 Ddah2 Cox7c Actc1 Cited2
Numa1 Vcan Ech1 Pnp Lum Ifi204 Pcbp1 H2ac6 Med12 Ccl2 Angptl2 Tcf19 Pcdhga10 Nrp1 Ifi30 Gas6 Rps6 Atp5if1 Col4a1 Ly6e

Study: GSE2556
